Organism: Mus musculus
Source: Enrichr library Gene Perturbations from GEO
Set type: genes differentially expressed after knockdown, knockout, mutation or overexpression of the named gene
Resource: http://www.ncbi.nlm.nih.gov/geo/

Up-regulated or higher (307):
Slc29a1, Tomm20, Rpl35, Ppt2, Serpinf1, Epb41l3, Slit3, Rpl12, Fbln2, Ly6a, Rpl15, Eif4a1, Fkbp7, Rps21, Csnk2b, Dpt, Tsc22d1, Creb3l1, Copa, Tapbp, 6820431F20Rik, Ero1a, Acat2, Sh3bgrl3, Gnas,
Gm12481, Hmga2, Rpl31-ps17, Smoc2, Rps28, Zfp703, Lxn, Pfdn6, Rps2, Rps6ka2, B3gnt9, Thy1, Hsp90b1, Rpl10a, Pcolce, Klhl26, Nid2, Col6a2, Mtch1, Il1rl1, Igf2r, Ccnd2, Gm10269, Fgfr1, Olfml3,
Ppia, Eef1b2, Psmd14, Chst14, Lamp2, Ttc28, Rnaset2a, Col8a1, Sorcs2, Brd2, Hs6st1, Zic3, Cnn2, Slc25a4, Prrx2, Gpc4, Vcan, Cct6a, Loxl2, Tnmd, Fkbp10, Fgf7, Uqcc2, Ptk7, Cebpb,
Gm3373, Cst3, Cd99, Slc3a2, Tgfbi, Ier5l, Mlf2, Rps10, Aebp1, C1qbp, Rpl37a, Cdh11, Timp1, Snrpd2, Slc39a7, Rpn2, Copz2, Apex1, Nop56, Rpl35a, Pdia3, Fbn2, Sf3b3, Svep1, Bgn,
Thbs3, Vcam1, Cd44, Rpl4, Unc5b, Sparc, Cul7, Atp6v0c, Nutf2, Fau, Spp1, Sash1, Aprt, Gba1, Galnt2, Ndufa13, Psme2, Vdac2, Mfap4, Slc20a1, Actr2, Osmr, Set, Rps18, Npm1,
Srpx, Hoxc6, Nrp1, Mt2, Litaf, Col1a1, Csrp1, Gsto1, Phb2, Ifitm3, Mthfd2, LOC100503055, Ctsd, Rpl39, Lamp1, Golga7, Rpl31-ps12, Spcs1, Penk, Hoxc9, Stub1, LOC630855, Nudt3, Eid1, Asah1,
Pdgfc, Scd2, Gpcpd1, Sdc1, Hsph1, Hspd1, Cdc16, Cnbp, Gm12508, Gnai2, Thbs1, Rhoq, Syt13, Gm8225, Gaa, Gm13430, Tnc, Calu, Slc7a5, Ncor2, Col1a2, Has2, Rpl13, Rpl36, Fbn1,
Capn6, Cbfb, Fbln1, Ftl1, Mest, Prdx4, Sulf2, Rpl22l1, Scpep1, Hexa, Tanc1, Vdr, Glg1, Col7a1, Rnf149, Atp6ap1, Mmp14, Ccnd3, Kxd1, Postn, Calr, Carm1, Cald1, Tmsb10, Cited1,
Enah, Mgll, Aars1, Actg1, Gm4076, Gpc1, Itm2c, Snai1, Zic1, Vkorc1, Tcp1, Col6a3, Tpm4, Ubb-ps, Rps27a, Hmga1b, Gng11, Fkbp9, Smim3, Rpl39l, BC094435, Sec13, Hoxc8, Scap, Gm10709,
Rps15a, Rpl7, Slc1a3, Lpgat1, Twist2, Rasa3, Fstl1, Eef1a1, Col3a1, Rps18-ps6, Ndufv3, Eef1g, Timm23, Pdia5, Myl9, Plod3, Ptn, Crlf1, Man2a1, Efemp2, Acta2, Impdh2, Ywhab, Rcn1, Ppib,
Itm2b, Abi3bp, Hsp90ab1, Crtap, Mylip, Ctsa, Itgb1, Ank, Picalm, Erdr1x, Emp1, GM19420, Myh9, Nedd4, Cfl1, Tubb5, Chst2, Tgfb1, B2m, Pfn1, Ldha, Pld3, Mtpn, GM19558, Elob,
H3f3b, Angptl2, Dnajb4, Hdlbp, Rcn3, Sfr1, Cpne1, Col6a1, Grn, Basp1, Mpnd, Rplp2, Niban2, Col5a1, Fmod, Snx9, Arpc4, GM20253, Gcsh, Bmp1, Vim, Abce1, Eif5a, Actb, Rpl34,
Ctsk, Lmna, Dnm1, Fkbp1a, S100a4, Stard7, Inhba

Down-regulated or lower (293):
1200015M12Rik, 1200016E24RIK, 3930401B19Rik, 6430706D22Rik, 6720475J19Rik, Abi1, Aco2, Adamts1, Add3, Akap12, Akt1, Alad, Aldh1a1, Aldh1a2, Angptl7, Anxa1, Anxa3, Apoe, Aqp1, Por, Arhgdib, Arln, Bnc1, Atf5, Atp1b1,
Atp5f1a, Atp5f1d, B230219D22Rik, B4galt1, BC005537, Bcl9l, Bex3, Bicc1, Bmp4, Bsg, C1s1, C3, Cav1, Cavin2, Ccdc80, Ccn2, Cd200, Cd24a, Cd81, Cdc42ep1, Cebpd, Chchd2l2, Chp1, Cks2, Cldn15,
Clic4, Clmp, Col11a1, Col12a1, Col4a2, Cox14, Cox6a1, Cox6c, Coxfa4, Crabp2, Crip1, Crip2, Cstb, Ctla2a, Ctsl, Cxcl12, Cyb5a, Cyb5r3, Cyc1, Cyp1b1, Dag1, Dcn, Dgat1, Dhrs3, Dio2,
Dkk3, Dnaja1, Dnajb9, Dusp1, E430024C06RIK, Ecm1, Eef2, Lbp, Eif3d, Emb, Eno1, Eno1b, Esd, Ezr, Fbln7, Fdx1, Fgf18, Fhl1, Fmo1, Fn1, Fst, Fth1, Gabarapl1, Gapdh, Gas1,
Gas6, Gata6, Gclc, Gclm, Ghr, Gm16374, Gm7334, Gng5, Gnpda1, Gpi1, Gpx4, Grb10, Gsn, Gsta4, Gstm2, H19, H2ac23, H2az1, H2bc22, H6pd, Hacd4, Hoxa5, Hpcal1, Hs3st1, Hspb1,
Hspb8, Dap, Id1, Igf2, Igfbp2, Igfbp3, Igfbp4, Igfbp6, Il33, Inmt, Iscu, Kdr, Krt15, Laptm4a, Laptm4b, Ldhb, Lgals1, Lgals3, LOC100504949, LOC100505088, Lox, Loxl1, Lpl, Ltbp3, Lum,
Mdh2, Meis1, Mfap5, Mgp, Mgst1, Micos10, Mid1ip1, Mif, Mknk2, Mmp3, Mprip, Mrfap1, Mvb12a, Myrf, Ncoa4-ps, Ndfip1, Ndufa1, Ndufs6, Neat1, Nfkbia, Nherf1, Nnat, Nppc, Nxn, Oaz1,
Oaz1-ps, Ogn, P4hb, Palld, Park7, Pbxip1, Pcyox1, Pdha1, Pdpn, Peg3, Pgrmc1, Plac8, Plod2, Ccn3, Pmvk, Podxl, Prdx1, Prg4, Prnp, Procr, Psma2, Ptgis, Ptgs1, Ptp4a1, Ptprf,
Ptx3, Puf60, Pmp22, Rab18, Ramp3, Rbp1, Ren1, Rhob, Rhou, Rnf128, Rpl17-ps10, Rpl19, Rpl3, Rpl36al, Rpl41, Rps11, Rps15, Rps23, Rps26, Rps3, Rps4l, Rps5, Rps6-ps4, Rps8, Rras2,
Rspo1, S100a10, S100a11, S100a16, S100a6, Sat1, Scd1, Sec14l1, Sec61b, Selenop, Senp3, Serpinb6b, Sfrp1, Shc1, Slc25a25, Slc25a3, Slc43a3, Smdt1, Smim14, Xdh, Spon2, Sptbn1, Sqle, Sqstm1, Srsf5,
St3gal1, St6gal1, Stard10, Tacc2, Tagln, Tbrg1, Tceal9, Tgfb3, Tgm2, Timp2, Timp3, Tinagl1, Tm4sf1, Tmbim4, Tmbim6, Tmem119, Tmem14c, Tmem176a, Tmem176b, Tmem45a, Tmem98, Tmsb4x, Tpd52, Tuba1b, Tuba4a,
Tuft1, Txn2, Ubr4, Ucp2, Ugdh, Ugt1a10, Upk3b, Uqcr11, Uqcrb, Vcp, Vmp1, Wnt4, Wt1, Xist, Xpnpep1, Zfp36l1, Zfp385a, Zyx

Set: Akt1 KO mouse GSE2746 sample 222
Study: GSE2746
